Organism: Rattus norvegicus
Source: Enrichr library SysMyo Muscle Gene Sets
Set type: genes differentially expressed in disease samples or models against controls
Resource: http://sys-myo.rhcloud.com/

Up-regulated or higher (16):
Alox15, Atp1a2, Atp1b1, F1LQE4, Fabp3, Fabp4, Hspb6, Ldhb, Mbp, Mpz, Myh13, Myh2, Pvalb, Pxmp2, Ugt1a7c, Ugt8

Gene set: MGS8 Rat extraocular age7d v birth PMID 15138310
Study: PMID:15138310
